# E2f8 KO mouse GSE52157 sample 2828

Organism: Mus musculus
Source: Enrichr library Gene Perturbations from GEO
Set type: genes differentially expressed after knockdown, knockout, mutation or overexpression of the named gene
Resource: http://www.ncbi.nlm.nih.gov/geo/

Up-regulated or higher (115):
Cbx7, Ddx3y, D730005E14Rik, Dynll2, Mmp8, Cdk5rap1, Sox12, Irs2, Eif2s3y, Tjp1, Polh, Apol10a, Klf5, Chka, Klf10, Mir15b, Ankrd54, Insig1, Fbxo45, Git1, Rfwd3, Tspo2, Ngp, S100a9, Zbtb2,
Slfn8, Dctpp1, Gcnt1, Mir15a, Mtrf1l, Ddit3, B930036N10Rik, E2f6, Stpg3, Cdkn1a, Plek2, Cpd, Gnrh1, Stard4, Cd177, Lcn2, Pak4, Acap3, Fsd1l, Stag3, Cdc42bpa, Per1, Bora, Mthfd2, Anxa1,
Trmo, Mir18, Mir505, Nanos1, Arf2, Jade1, Apobec3, Scrib, Cdkn2d, Oser1, Mpo, Chi3l1, Pgp, Casp3, Ephx3, Naga, LOC269472, Chil3, Ccng1, Rpa2, Eda2r, Mir687, Jade3, S100a8, Rbm4b,
Sfr1, Ska1, Sqle, Ing2, Cep57, Retnlg, Vars1, Slc19a2, Nfyb, Ltf, Wdr70, Ddias, Ccnl1, Brd2, Sap30, Gdpd1, Mid1ip1, Cenpl, Mir19a, Erf, AA388235, Zfp367, Pnp, Tex30, Gtse1,
Slc38a2, Bax, Dusp10, Phlda3, Tubgcp3, D17H6S56E-5, Pnp2, Shcbp1, Dnajb1, Gas2l3, Adgrg1, Nmt2, Camp, Mepce, Mybl1

Down-regulated or lower (485):
5031439G07Rik, 6330407A03Rik, 9930111J21Rik2, AB124611, Abca1, Abcd1, Abcg1, Abcg3, Abhd17b, Abi3, Ablim1, Acap1, Acot2, Adam23, Add3, Adgre4, Adgre5, Adgrl3, Aff3, AI504432, Akr1b1, Aldh1a1, Ankrd44, Anpep, Antxr2,
Anxa5, Ap1s3, Ap3m1, Arap2, Arhgap15, Arhgap25, Arhgap4, Arhgap45, Arhgdib, Arhgef3, Arhgef6, Arid5b, Arpc1b, Asb2, Atp2a3, Axl, B3gnt5, Bach2, Bank1, Bcar3, Bcl2a1a, Bcl2a1c, Bcl2a1d, Bcl9, Bin2,
Birc3, Blk, Blnk, Bmyc, Bpgm, Btk, Btla, Calcoco1, Calcrl, Calhm2, Camk1d, Camk2d, Card6, Ccdc92b, Ccl5, Ccndbp1, Ccr7, Cd180, Cd19, Cd1d1, Cd2, Cd209a, Cd22, Cd274, Cd37,
Cd38, Cd3e, Cd3g, Cd4, Cd48, Cd52, Cd53, Cd59a, Cd69, Cd7, Cd72, Cd74, Cd79a, Cd79b, Cd83, Cd84, Cd86, Ceacam2, Cfp, Chst15, Chst3, Ciita, Clec2d, Clec4a3, Clec4a4,
Cmah, Cnn2, Cnr2, Coro1a, Cpm, Crim1, Crip1, Csf1r, Csprs, Cst3, Ctps2, Ctsc, Ctsh, Ctso, Ctss, Cxcl9, Cxcr5, Cyb561a3, Cyba, Cybb, Cyfip2, Cyp39a1, Cyp4f16, Cyp4f18, Cyria,
Cytip, Cyth1, Cyth4, Dapl1, Cr2, Dennd1c, Dgka, Diaph2, Dnase1l3, Dock10, Dock11, Dock2, Dock8, Dpp4, Dtx1, Dusp16, Dusp6, Ebf1, Eeig1, Ehd3, Elmo1, Elovl5, Eml4, Ephx1, Epsti1, Ero1b,
Ets1, Etv3, Etv6, Evi2a, F930017D23Rik, Fam169b, Fcer1g, Fcer2a, Fcgr2b, Fchsd2, Fcmr, Fcrl5, Fcrla, Fcrl1, Fli1, Fmnl1, Fnbp1, Foxo1, Foxp1, Fxyd5, Fyn, Gbp8, Gdpd3, Ggta1, Gimap3, Gimap4,
Gimap5, Gimap6, Gimap9, Glrx, Gm10759, Gm2a, Gm5431, Gns, Gp2, Gpr132, Gpr137b, Gpr171, Gpr174, Gpr18, Gpr183, Gpr65, Gramd2b, Grap, Grap2, Gvin-ps3, Gvin-ps5, Gvin-ps6, Gvin1, Gvin4, H2-Aa,
H2-DMa, H2-DMb2, H2-Ea, H2-K1, H2-M2, H2-Oa, H2-Ob, Haao, Havcr2, Hck, Hcls1, Hivep2, Hsd17b11, Hsd3b6, I830077J02Rik, Icosl, Id2, Idua, Ifi209, Ifi44, Ifngr1, Ighg3, Igkv4-91, Igkv6-15, Igkv9-120,
Iglc3, Ikzf3, Il10ra, Il21r, Il27ra, Il2rg, Il4ra, Il6st, Il7r, Inpp4b, Irak3, Irf4, Irf5, Irf8, Itgal, Itgax, Itgb2, Kif21b, Klhl6, Klk1, Klk1b21, Klk1b22, Klra17, Kmo, Kynu,
Laptm5, Lax1, Lbh, Lcp2, Limd2, Lipa, Lmbrd1, Lncpint, LOC433053, Lpcat2, Lpxn, Lrrc61, Lrrk2, Lsp1, Ltb, Ly6a, Ly6d, Ly86, Ly96, Lyn, Lynx1, Malt1, Man2a1, Map3k5, Map4k1,
Marcks, Mctp2, Mef2c, Mertk, Mff, Mgat4a, Mir142, Mllt3, Mlxip, Ms4a1, Ms4a4c, Ms4a6b, Ms4a6c, Myadm, Myo1e, Myo1g, Mzb1, Napsa, Nckap1l, Ncoa3, Ndst1, Nedd9, Neurl3, Nfatc1, Nfkb1,
Nfkbie, Nipal3, Nkg7, Cnp, Tec, Nrros, Oas1e, P2ry10, P2ry10b, P2ry13, Parp8, Parvg, Pax5, Pde3b, Pecam1, Pgap1, Phxr4, Pik3ap1, Pik3c2a, Pira2, Pla2g2d, Pla2g7, Plac8, Plbd1, Plcb2,
Plcg2, Pld4, Plek, Plekha1, Plekha2, Plpp3, Pnpo, Pold4, Pou2af1, Ppp1r16b, Ppp1r18, Ppt1, Prkcb, Prkd2, Prkx, Prr5, Psd4, Ptk2b, Ptpn22, Ptprc, Ptprcap, Pxdc1, Rac2, Ralgps2, Rapgef4,
Rasa3, Rasgef1b, Rasgrp1, Rasgrp2, Rasgrp3, Rassf2, Rassf5, Rel, Retreg1, Rftn1, Rgs19, Rgs2, Rhoh, Rigi, Rin3, Ripor2, Rnase6, Rnf11, Rnf122, Rnf13, Zfp36, Rph3al, Rras2, Rubcnl, S100a10,
S100a11, S1pr1, S1pr3, Samd9l, Sash3, Satb1, Scd1, Scd2, Scimp, Sell, Selplg, Sema4d, Sema7a, Sla, Septin1, Septin6, Serpinb1a, Sesn3, Sh2d3c, Sh3bgrl3, Sh3bp5, Shisa5, Siglece, Siglecg, Sik1,
Slain1, Slamf6, Slamf7, Slc11a1, Gda, Slc2a1, Slc30a4, Slc44a2, Slc50a1, Slc7a8, Slc9a7, Slc9a9, Smarca2, Smim14, Soat1, Sorl1, Sp100, Spi1, Spib, Sptbn1, St6gal1, St8sia4, St8sia6, Stap1, Stard5,
Stat4, Sting1, Stk10, Syk, Tagap, Tasl, Tasl2, Tespa1, Tgfbi, Tgfbr2, Themis2, Tlr1, Tlr13, Tlr3, Tlr6, Tlr9, Tmem176a, Tmem176b, Tmem184c, Tmem229b, Tmem243, Tmsb4x, Tnfrsf13b, Tnfrsf13c, Tor4a,
Lcp1, Tpm4, Traf1, Treml2, Treml4, Trim30a, Trp53i11, Trps1, Txndc16, Ube2d1, Ube2h, Ubl7, Unc93b1, Uprt, V165-D-J-C mu, Vav1, Vcam1, Vpreb3, Wdfy4, Wipf1, Wls, Xaf1, Xist, Xkrx, Zdhhc2,
Zfp268, Zfp318, Zfp429, Zfp455, Zfp534, Zfp719, Zfp781b, Zfp831

Study: GSE52157
